Organism: Homo sapiens
Source: Harmonizome dataset NIBR DRUG-seq U2OS MoA Box Gene Expression Profiles
Set type: drug perturbation
Association: gene-drug perturbation associations by differential expression of gene following drug perturbation
Measurement: gene expression by RNA-seq

Increased expression (8):
- RPL31 (ribosomal protein L31)
- PPDPF (pancreatic progenitor cell differentiation and proliferation factor)
- VIM (vimentin)
- RPS18 (ribosomal protein S18)
- CDC20 (cell division cycle 20)
- TIMM8B (translocase of inner mitochondrial membrane 8 homolog B)
- NBEAL1 (neurobeachin like 1)
- SERP1 (stress associated endoplasmic reticulum protein 1)

Decreased expression (1):
- KPNA1 (karyopherin subunit alpha 1)

Gene set: AC-95-MU00_10uM
Dose=10uM, Ranolazine, Sodium Channel Blockers targeting SCN5A, SCN9A (Novartis, 56959)
Link: https://pubchem.ncbi.nlm.nih.gov/compound/56959
